Organism: Homo sapiens
Source: Enrichr library Sciplex Drug Perturbation Signatures 2025
Set type: genes differentially expressed after treatment with a drug or compound
Resource: https://jaspar.elixir.no/

Up-regulated or higher (500):
AAK1, ABCC2, ABCC4, ACOT9, ACTG1, ACTN4, ACTR2, ADAM17, ADAM9, ADGRG6, AKAP1, AKR1B1, AKR1B10, AKR1C3, ALDH1A1, ALDH3A1, ALDH3A2, ALDH9A1, AMBRA1, ANAPC5, ANKLE2, ANKRD17, ANKRD30A, ANO5, ANXA1,
ANXA11, ANXA2, APRT, ARFGEF2, ARHGAP12, ARHGAP18, ARHGAP35, ARHGDIA, ARIH2, ARL4C, ARMCX5-GPRASP2, ARMH3, ASAP1, ASPM, ATAD5, ATF7IP2, ATP2B1, ATP5F1B, ATP8B2, ATXN2, B4GALT5, BAZ1B, BDP1, BICC1, BICD1,
BRCA1, BRD3, BSG, BTBD3, BTRC, C1GALT1, CACNA2D1, CALM1, CALM2, CALR, CANX, CAPZB, CASK, CASP10, CASP9, CAVIN1, CCDC148, CCNJL, CCT3, CCT7, CD59, CDC27, CDCA2, CDKL5, CDR2,
CEACAM6, CELSR1, CENPF, CENPP, CHCHD3, CLIC1, CLIP1, CLSTN1, CLU, CMTM8, CNNM1, COASY, COL5A2, COPB1, COX6A1, CPNE4, CPSF7, CST3, CTNNA1, CTNND1, CTPS1, CTSD, CYBA, DCAF7, DCTPP1,
DDOST, DDTL, DENND1B, DENND4A, DEPDC1B, DHX9, DIS3L2, DLG1, DLGAP3, DNAJC1, DNAJC10, DNAJC9, DNM1L, DNM3, DNMT1, DPEP2, DSPP, DTD1, DTL, DYNC1H1, DYNLL1, EBF1, ECHDC1, EDA, EEF1B2,
EEPD1, EIF4B, EIF4G1, EIF4G2, EMP2, EMSY, ENTPD4, EPDR1, ERCC4, ETV4, FANCC, FARP1, FARP2, FASN, FAT1, FBXL17, FBXL5, FBXO17, FBXW7, FCHO2, FGD6, FGFR1, FKBP4, FLNA, FLNB,
FTH1, FTL, FZD9, GABRB3, GALNT14, GALNT2, GAPDH, GARRE1, GCLM, GLIS3, GNA12, GNA13, GOLGA3, GOLM2, GON4L, GPR107, GPRC5A, GPX2, GRAMD1B, GRB10, GSTP1, GTF3C1, H3-3B, HACD3, HADHA,
HDLBP, HELLS, HEXIM1, HIPK2, HIPK3, HLA-E, HNRNPA0, HNRNPA2B1, HNRNPC, HNRNPD, HNRNPH1, HNRNPK, HNRNPUL1, HSP90AA1, HSP90AB1, HSPA4, HSPA5, HSPA8, HSPD1, HUWE1, IGFBP3, IGFBP4, IGSF1, IMMT, INTS2,
IPO9, ITCH, ITGAV, ITGB5, ITPA, JAK1, JAZF1, JUP, KANTR, KCMF1, KDELR1, KIAA0232, KIAA0930, KIAA1958, KIF16B, KIF20B, KIF2A, KLF12, KLF13, KRT18, KRT7, KRT8, KRT81, KYAT1, LAMC1,
LARP4, LDHA, LDHB, LIMCH1, LMNA, LMNB2, LNX1, LOC112694756, LRIG1, LRP12, LRP5, LUZP1, M6PR, MACF1, MALT1, MAP3K3, MAP4, MAPK8IP3, MARK2, MAST4, MBNL1, MDM2, MEGF9, MELK, METAP2,
METTL8, MICAL3, MKI67, MLH1, MLPH, MMS22L, MOSMO, MRPL12, MRPS34, MRTFA, MUC5AC, MUSK, MYADM, MYBBP1A, MYH10, MYL6, MYO10, MYO9A, NAA15, NAMPT, NBDY, NCAPD2, NCAPG2, NCOA3, NDEL1,
NDUFS7, NEBL, NEDD9, NEO1, NIP7, NIPSNAP1, NME1, NOL10, NPPC, NQO1, NRDC, NRF1, NSA2, NSD3, NTS, NUAK1, NUCKS1, NUP107, NUP153, NUP155, NUP160, NUP205, NXPE3, OGFOD1, OSGIN1,
OST4, OTUD4, P4HB, PAFAH1B1, PARD3, PARD6B, PARP1, PARVA, PBK, PCDH9, PCM1, PCYT1A, PDCD5, PDE4B, PDSS2, PFN1, PGM3, PHF20, PHF21A, PHGDH, PIAS1, PKM, PLEC, PLEKHH2, PLP2,
PLS3, PNPT1, POLE, POLK, POLR2L, POMT2, PPFIBP2, PPIP5K2, PPP1R12B, PPP2R5A, PPP3CA, PRAG1, PRCC, PRRC2C, PSMB2, PSMB7, PSMC5, PSMD1, PSMD5, PTMS, PTPN4, PYGB, QTMAN, RAB10, RAB15,
RAB2A, RAB33B, RABEP1, RALGPS2, RALY, RANBP17, RAP1GAP, RB1, RBBP6, RBBP7, RCN1, RDH10, RHEB, RIOX2, RNF13, RNF130, RPL10A, RPL7, RPLP0, RPLP1, RPS12, RPS2, RPS23, RPS27L, RPS3,
RPS4X, RSL1D1, RTF1, RTN3, RTN4, S100A4, S100A6, SAMD4B, SCAF11, SCARA5, SCFD2, SDC1, SDF4, SEC22C, SEC23A, SEMA3A, SEMA3C, SEPHS2, SEPTIN9, SET, SETD5, SETX, SGMS1, SH2D4A, SKIC3,
SLC12A2, SLC1A5, SLC2A1, SLC3A2, SLC7A11, SLC7A5, SLC9A2, SLF1, SLIT3, SLK, SLTM, SMARCC2, SMC4, SMIM14, SMIM44, SMURF2, SMYD4, SNRPD2, SPATS2L, SPG7, SPIDR, SRC, SRPK2, SSRP1, ST3GAL2,
STAT1, STK24, SUMO2, SYT1, TACC2, TANC2, TAOK3, TBC1D4, TCF3, TESC, TFPI2, TGOLN2, THOC2, TIMM50, TLR6, TM4SF18, TM4SF20, TMCC1, TMEM115, TMEM43, TMSB10, TNS3, TOP2A, TP63, TPGS2,
TPI1, TPM3, TPM4, TPR, TPST1, TRA2B, TRIP11, TUBB, TUBB4B, TUBD1, TUBGCP2, TXNDC12, UACA, UBA2, UBAC2, UBC, UBE2M, UBE2S, UBR3, UBR5, UGDH, UGGT2, USP34, USP9X, UTRN,
VCP, VEGFB, VIM, VPS72, VWA8, WASL, WBP11, WDR35, WNK1, XIAP, XPC, XRCC5, XRCC6, XRN2, YIPF5, ZC3H7A, ZCCHC7, ZFC3H1, ZFP36L2, ZNF195, ZNF217, ZNF43, ZNF609, ZNF638, ZRANB3

Down-regulated or lower (500):
ABCC3, ABL1, ABTB3, ACSL3, ADIPOR2, AFF4, AGAP1, AHNAK2, AK1, AKAP10, AKR1C2, AKT3, ALDH3B1, ALKBH1, ALPK1, ANK3, ANKIB1, ANKRD11, ANKRD18A, ANKRD27, AOPEP, AP3B1, APTX, ARF4, ARHGAP24,
ARHGAP26, ARHGAP5, ARHGEF28, ARID1A, ARIH1, ARL15, ASPH, ASXL1, ASXL2, ATP1B1, ATP8B1, ATXN1, AUTS2, AZIN1, B4GALT4, BABAM2, BAIAP2L1, BAZ2B, BCAS3, BCL2L1, BIRC6, BNIP2, BRAF, BRWD3, BTAF1,
BTBD9, C5, CA12, CAB39, CACNA1D, CACUL1, CAMK2D, CAPRIN1, CAPZA1, CCDC57, CCDC91, CD44, CD99L2, CDC42BPA, CDH2, CDK13, CDK17, CELF1, CENPB, CENPE, CEP120, CEP350, CEP95, CFDP1, CFH,
CKAP5, CLCN3, CLINT1, CLIP2, CMIP, CNPY2, CNTNAP3B, COBL, COG7, COL4A5, COMMD10, COMT, CPEB4, CPPED1, CPT1A, CRK, CSGALNACT1, CSTPP1, CUL3, CUX1, CYB5B, CYP4F3, CYRIB, CYSTM1, DARS1,
DCP1A, DDAH1, DDX46, DDX51, DFFA, DGLUCY, DHFR, DHX29, DIPK1A, DNAAF9, DNAJC11, DNM1, DOCK4, EDN1, EFNA5, EGLN1, EHBP1, EHMT1, EIF1, EIF2AK4, EIF3A, EIF4G3, ELF2, ELL2, ELMO1,
ELOF1, EML4, ENAH, ENOSF1, EPB41L1, ERBB3, ERC1, ERC2, ERCC1, ERMP1, ETHE1, EVA1C, EXOC2, EXOC6, EYA4, FAM13A, FAM222B, FBXO11, FBXO46, FBXW11, FCGBP, FCHSD2, FGA, FGB, FGD4,
FHIT, FMNL2, FN1, FNDC3A, FOXP1, FRK, FSTL4, FUS, FYCO1, FZR1, GAB2, GALNT11, GAPVD1, GARNL3, GCC2, GIT2, GLG1, GMDS, GNG12, GOSR1, GPATCH8, GPC6, GPCPD1, GRB14, GRB2,
GSE1, GTF2IRD1, GULP1, H1-10, HDAC8, HDGF, HECW1, HERC1, HIP1, HMGCS1, HNRNPF, HOOK3, IFT43, IFT74, IGF2BP2, IL6ST, INPP4B, INTS7, IPO7, ITGA3, ITGA6, JMJD1C, KDM3A, KDM5A, KIF13A,
KLHL24, KLHL28, KMT2C, KYNU, LAMA5, LAMB1, LARP4B, LDLR, LDLRAD4, LIN52, LLGL2, LONRF2, LPGAT1, LPP, LRP10, LRRK1, LSM12, LUC7L3, MACROD2, MAGT1, MAN1A2, MAP4K3, MARCKS, MARF1, MAST2,
MBD5, MBTD1, MCU, MED13, MED13L, MED29, MGLL, MGST1, MICU1, MKLN1, MLLT3, MNT, MON2, MPZL1, MRE11, MRPL13, MRRF, MSH3, MTA3, MTFMT, MTUS1, MUC5B, MYCBP2, MYO15B, MYO19,
MYO1B, MYO1D, MYO1E, MZT2A, N4BP2L2, NBEA, NCOA1, NCOA2, NCOR1, NCOR2, NDUFAF6, NEMF, NF1, NFATC2IP, NFIA, NINL, NIPBL, NLK, NOP2, NOP58, NPAS2, NPLOC4, NR6A1, NRCAM, NRP1,
NSMCE2, NTRK3, NUBPL, NUFIP2, NUP98, NVL, OCIAD1, OGA, OGDH, OPHN1, OSBPL3, OSBPL9, PALS1, PAN3, PAPPA, PAPSS2, PATJ, PBX1, PCCA, PCDHB16, PCSK6, PDE10A, PDE4D, PDE8A, PDGFD,
PDIA3, PDLIM5, PDXDC1, PECR, PFKFB3, PHLPP1, PHYKPL, PIBF1, PIK3CB, PIP5K1A, PKN1, PLA2G4A, PLCB1, PLCB4, PLD3, PLEKHA5, PLS1, PM20D1, PMEPA1, POM121C, PON2, PPIB, PPP1R12A, PPP1R13B, PPP1R9A,
PPP3CB, PPP6R3, PRKCA, PRKCE, PRKCQ, PRKCSH, PRR14L, PRRC2B, PSD3, PSEN1, PTGR1, PTK2, PTPN12, PTPRF, PTPRK, PUDP, PUM2, R3HDM2, RAB1A, RAB3GAP2, RABAC1, RACK1, RAI14, RAP1B, RAPGEF1,
RASAL2, RASEF, RBBP4, RBFOX3, RBM15, RBM39, RBM5, RBM6, RC3H2, RHOF, RHOQ, RHPN2, RIN2, RNF103-CHMP3, RNF115, RNF19A, RNF43, RPL15, RPL30, RPRD2, RPS11, RPS16, RPS6KA3, RREB1, RSRC2,
SAMD8, SAP130, SCARB1, SCD, SELENOI, SEPTIN10, SEPTIN11, SERINC5, SERPINA2, SETBP1, SH3KBP1, SH3PXD2A, SHANK2, SHLD1, SHTN1, SIRT1, SLC22A3, SLC25A2, SLC25A37, SLC2A13, SLC39A14, SLC45A4, SMAD2, SMG5, SMOC1,
SND1, SNX1, SNX14, SOS1, SPAG9, SPECC1, SPSB1, SPTBN1, SQSTM1, SREBF2, SRGAP2, ST3GAL3, STAT3, STAT5B, STAU1, STIM1, STK32B, STRN3, SUCLG2, SUPT6H, TAF3, TAOK1, TBC1D8, TBCK, TBL1X,
TBL1XR1, TCF12, TCF7L2, TEAD1, TGFBI, TGFBR2, THRB, THSD4, THSD7A, TLK1, TLK2, TLN1, TM4SF4, TMC5, TMED10, TMEM117, TMEM131, TMPRSS4, TMTC2, TNFRSF10B, TNPO2, TNPO3, TNRC6A, TOGARAM1, TOP3A,
TPCN1, TRIO, TRPC4AP, TRPM7, TSEN2, TSPAN14, TTC19, TTC39B, TTL, TTLL10, UBAP2L, UBE2D2, UBE2E2, UBE2H, UBE2I, UBE2K, UBE2R2, UBE3C, UBTD2, USP36, USP53, USP8, VCAN, VEZT, VPS13B,
VPS13D, VPS54, VTI1A, WAC, WDR72, WSB1, WWOX, WWTR1, XPO5, XPO7, YAP1, YIPF6, YWHAG, YWHAZ, ZBTB4, ZC3H3, ZFAND3, ZFHX3, ZFP64, ZMYM2, ZNF280C, ZNF33A, ZNF652, ZSCAN5A, ZSWIM6

Set: A549 S-RUXOLITINIB 10NM 24H
